Organism: Mus musculus
Source: Enrichr library HDSigDB Mouse 2021
Set type: gene signatures collected for Huntington's disease research
Resource: https://www.hdinhd.org/

Genes (18):
- Hexb (hexosaminidase B)
- Dip2b (disco interacting protein 2 homolog B)
- Slc8a1 (solute carrier family 8 (sodium/calcium exchanger), member 1)
- Zeb2 (zinc finger E-box binding homeobox 2)
- Ikzf1 (IKAROS family zinc finger 1)
- Mertk (MER proto-oncogene tyrosine kinase)
- Arhgap45 (Rho GTPase activating protein 45)
- Plxdc2 (plexin domain containing 2)
- Penk (preproenkephalin)
- Epb41l2 (erythrocyte membrane protein band 4.1 like 2)
- Plp1 (proteolipid protein (myelin) 1)
- Cst3 (cystatin C)
- Serinc3 (serine incorporator 3)
- Lair1 (leukocyte-associated Ig-like receptor 1)
- P3h2 (prolyl 3-hydroxylase 2)
- Ccnd3 (cyclin D3)
- Ttr (transthyretin)
- Tgfbr1 (transforming growth factor, beta receptor I)

Gene list: Genes Down-Regulated In Microglial Cells Of zQ175DN Vs WT PMID32681824
Study: PMID:32681824
